Organism: Homo sapiens
Source: Enrichr library LINCS L1000 Chem Pert
Set type: genes differentially expressed after treatment with a drug or compound
Resource: https://clue.io/

Up-regulated or higher (88):
- ACKR4 (atypical chemokine receptor 4)
- ACSF2 (acyl-CoA synthetase family member 2)
- ADCK2 (aarF domain containing kinase 2)
- ADCYAP1R1 (ADCYAP receptor type I)
- APEH (acylaminoacyl-peptide hydrolase)
- APOA1 (apolipoprotein A1)
- ARHGAP28 (Rho GTPase activating protein 28)
- ARHGEF10 (Rho guanine nucleotide exchange factor 10)
- ARHGEF16 (Rho guanine nucleotide exchange factor 16)
- ARL2BP (ARF like GTPase 2 binding protein)
- ASAP2 (ArfGAP with SH3 domain, ankyrin repeat and PH domain 2)
- B9D2 (B9 domain containing 2)
- BMP15 (bone morphogenetic protein 15)
- CBLB (Cbl proto-oncogene B)
- CCKBR (cholecystokinin B receptor)
- CCND2 (cyclin D2)
- CDC20 (cell division cycle 20)
- CEP68 (centrosomal protein 68)
- CIZ1 (CDKN1A interacting zinc finger protein 1)
- CLEC16A (C-type lectin domain containing 16A)
- CLN8 (CLN8 transmembrane ER and ERGIC protein)
- CLTB (clathrin light chain B)
- CLU (clusterin)
- COL4A3 (collagen type IV alpha 3 chain)
- CUL9 (cullin 9)
- CYP1A2 (cytochrome P450 family 1 subfamily A member 2)
- DR1 (down-regulator of transcription 1)
- DTNA (dystrobrevin alpha)
- DTX2 (deltex E3 ubiquitin ligase 2)
- EAPP (E2F associated phosphoprotein)
- ENSA (endosulfine alpha)
- EPS15 (epidermal growth factor receptor pathway substrate 15)
- GRK6 (G protein-coupled receptor kinase 6)
- HAVCR1 (hepatitis A virus cellular receptor 1)
- HEATR1 (HEAT repeat containing 1)
- HOMER2 (homer scaffold protein 2)
- HSPG2 (heparan sulfate proteoglycan 2)
- HTR3A (5-hydroxytryptamine receptor 3A)
- HUS1 (HUS1 checkpoint clamp component)
- IER3IP1 (immediate early response 3 interacting protein 1)
- IFNGR1 (interferon gamma receptor 1)
- IFNW1 (interferon omega 1)
- ITGA2B (integrin subunit alpha 2b)
- ITGB2 (integrin subunit beta 2)
- KDM4A (lysine demethylase 4A)
- KDM5B (lysine demethylase 5B)
- KIF15 (kinesin family member 15)
- KIF18B (kinesin family member 18B)
- KNL1 (kinetochore scaffold 1)
- L1CAM (L1 cell adhesion molecule)
- LMX1B (LIM homeobox transcription factor 1 beta)
- LRP3 (LDL receptor related protein 3)
- MAP2K2 (mitogen-activated protein kinase kinase 2)
- MAT2A (methionine adenosyltransferase 2A)
- MEIS3P1 (Meis homeobox 3 pseudogene 1)
- MLNR (motilin receptor)
- MT1G (metallothionein 1G)
- MTMR7 (myotubularin related protein 7)
- NBR1 (NBR1 autophagy cargo receptor)
- NCR3 (natural cytotoxicity triggering receptor 3)
- NEU2 (neuraminidase 2)
- NOX4 (NADPH oxidase 4)
- NQO2 (N-ribosyldihydronicotinamide:quinone dehydrogenase 2)
- NR2E3 (nuclear receptor subfamily 2 group E member 3)
- PATJ (PATJ crumbs cell polarity complex component)
- PIGF (phosphatidylinositol glycan anchor biosynthesis class F)
- POLR1HASP (POLR1H antisense, pseudogene)
- POU3F2 (POU class 3 homeobox 2)
- PRMT8 (protein arginine methyltransferase 8)
- RENBP (renin binding protein)
- TCF20 (transcription factor 20)
- UBR7 (ubiquitin protein ligase E3 component n-recognin 7)
- WASHC3 (WASH complex subunit 3)
- WFDC8 (WAP four-disulfide core domain 8)
- ZKSCAN4 (zinc finger with KRAB and SCAN domains 4)
- ZNF839 (zinc finger protein 839)
- ZNF84 (zinc finger protein 84)
- ZNF93 (zinc finger protein 93)
- ZNHIT1 (zinc finger HIT-type containing 1)
- ZNRF4 (zinc and ring finger 4)
- ZP2 (zona pellucida glycoprotein 2)
- ZPBP (zona pellucida binding protein)
- ZRSR2 (zinc finger CCCH-type, RNA binding motif and serine/arginine rich 2)
- ZSCAN12 (zinc finger and SCAN domain containing 12)
- ZSCAN16 (zinc finger and SCAN domain containing 16)
- ZYX (zyxin)
- ZZEF1 (zinc finger ZZ-type and EF-hand domain containing 1)
- ZZZ3 (zinc finger ZZ-type containing 3)

Down-regulated or lower (133):
ABCA5 ABHD2 ABR ACAT1 ACTB ACTC1 ADM ADRB2 AKR1C1 ALDH7A1 ALOX5AP ALX3 AMPH ANXA2P2 AOX1 AP1S1 AP1S2 AP3S2 APMAP APOBR APOE ARID3B ARID4B ASGR2 ASIC2
ASPHD1 ASPN ATP2B4 ATP6V0C ATP6V1C1 ATP7A B4GALT1 BACE2 BMP7 C6orf62 CASP2 CCDC25 CCDC33 CCHCR1 CCL18 CCL5 CD163 CD209 CDC14B CDV3 CEP57 CEP83 CERS4 CHI3L1 COASY
COPS8 CREB3L1 CRLF2 CRYAB CRYGA DBP DCPS DENR DKC1 DLG3 DOCK6 DOT1L DSG2 EHMT1 EIF4E2 ELAVL4 ENPP1 EPHB3 EPS8 FAM13A FAM184A FGFR2 FKBP15 FST FUBP1
FXYD5 GAPDH GATA3 GFER GFI1B GNB1L GPX3 H2AC11 HADHA HADHB HDC HGFAC HLA-DRA HLF HLTF HMBS HMGCR HS2ST1 IFNA2 IKBKE INPP1 ITGB3 KPLCE LAMA3 LSR
MAP4K5 MAPKAPK5 METRN MNAT1 MRPS16 NFE2L2 NPBWR2 NPRL2 NR2F6 NTRK2 PAK6 PGRMC1 PIN1 PLA2G4A PMP22 PMPCA PNLIPRP2 PROM1 PYGL RAB11B RAI14 RARB RBM15B RNH1 RSRP1
RXYLT1 SOCS2 ST3GAL6 TPD52L2 TSPAN6 UFM1 USP1 ZNF586

Gene set: CPC006 NCIH508 6H-darinaparsin-10.0
